Organism: Homo sapiens
Source: CM4AI KOLF21J CRISPRi Gene Perturbation Atlas, Harmonizome

Up-regulated genes (233):
KCNE2, TMEM154, CD70, TMC8, GIP, MIOX, ADGB, CATSPER4, MSL2, FOXP2, GAD2, PNLIPRP2, CXCL14, GADL1, KCNJ5, PLPP4, C3AR1, S1PR1, MS4A4E, MAMLD1, SYNPO2L, SPSB3, ACTR3C, PRRT4, RAMACL,
NDUFAF7, HYPK, OGFOD1, HLA-DMA, VEGFD, PENK, GSDMA, ARGFX, APPBP2, CFAP54, KLHDC7A, ABCA13, DAPL1, FGL2, DPRX, GPAT2, TREH, ISM2, PITX2, HP, TRPA1, SLC7A2, MISP, FGF16, CLC,
LY6H, TPPP, SFRP4, DUSP29, LRRTM2, ZNF726, CHRND, GRAMD1B, OR3A1, CIMAP1D, PIK3R6, PRKG1, MEOX1, KCNE4, C8orf74, CDCA8, MSH4, CHGB, CMTM8, MINDY4B, GYS2, ZNF99, VXN, DTD1, ZNF575,
DDX4, GHRH, MGAT4C, NME5, CDK20, MYO1A, ADAMTSL2, PIGZ, GOLGA8M, AGTR1, SHBG, CCL5, LIME1, PSCA, TBX4, PCDHGA9, LMX1A, RUFY4, C10orf105, IRX3, SLC2A2, ANO3, RAMP3, PLEKHO1, DHH,
SHD, LHX3, COX7A1, FAM32A, HKDC1, H2AP, OR2AG2, C4orf50, SPMIP6, ICAM4, NPIPA5, C8orf48, EBLN1, RGPD5, TCEAL1, PRAP1, CPSF7, ITGB3, LMX1B, STEAP4, STRA8, TG, TRAF3IP3, FGF8, ZFPL1,
ACP6, NFILZ, SGCG, NXPH3, MUSTN1, CD300A, AZU1, BRDT, CA7, IRAG2, ABCB4, PMCH, RSPH10B, TMPPE, DCAF4L1, GDF9, ASB17, THSD8, LGALS2, PPAT, SFTPD, ZNF396, CEP295NL, GLP2R, DCTN2,
NELFA, CFAP47, GRAP2, KRT17, LGALS7B, MAPK7, PNPLA1, NUTM2B, SYTL3, PRPH2, CATIP, SACK1A, WFDC10A, GJA5, GARIN1A, LMOD2, SERPIND1, MBOAT4, SDHA, EPHB3, SLC22A11, TMEM151A, TCEA3, CLDN16, APOBEC3H,
NME8, ZNF436, ZNF471, TNFAIP3, MAGEB1, LIPJ, SLC5A11, PMP2, LCN10, AVPR1B, PCDHA3, CEND1, CBLN3, SFXN3, BHLHE40, PRELP, CCDC78, S100G, PPA2, ZNF470, BTN3A3, PODN, TMPRSS13, FLRT3, LTB4R2,
SERINC4, CRB2, PCDH20, ACVRL1, ZNF763, GDF10, PRB2, PDHX, SLC2A7, NPB, PABPC4L, KLK12, ZIC2, TBC1D28, DENND4A, GSTA1, SPMAP1, ALDH3B1, POC1B-DUSP6, DRC5, OVOL3, MS4A5, LYL1, HUS1B, PPP1R3D,
KLRG1, HIGD1C, GRK7, HMX3, CLK3, TPPP2, ARHGAP20, GTF3A

Silenced gene: TCL1B
